# CPC018 HT29 6H-pd 102807-10.0

Organism: Homo sapiens
Source: Enrichr library LINCS L1000 Chem Pert
Set type: genes differentially expressed after treatment with a drug or compound
Resource: https://clue.io/

Up-regulated or higher (24):
AAK1, ABL1, ADH5, ARHGAP28, BATF, C5, CA12, CACNG5, CACYBP, CALM1, CBFA2T2, CCL18, CDHR1, CLEC4A, DSG2, EDA, EP400, FBXL6, NAXD, NOTCH1, PLXNA1, SMC1A, ZNHIT1, ZRSR2

Down-regulated or lower (5):
SH3BP5, SYNRG, AURKA, ADRB2, MTCL1
